Organism: Rattus norvegicus
Source: Enrichr library DrugMatrix
Set type: genes differentially expressed in rat or human cells and tissues after a compound
Resource: https://ntp.niehs.nih.gov/drugmatrix/

Up-regulated or higher (321):
Mif Slu7 Nnt Dennd5a Dapk1 Abcb6 Fth1 Hspa8 Hspb7 Cox7b Hhatl Sult1a1 Sertad1 Oxr1 Pdk4 Slpi Ndufb10 Npy Scn7a Tpt1 Cox17 Plat Bst1 Gadd45a Naxe
Ghdc Khdc4 Atp1b1 Ccl5 Pgp Jun Mrps30 Id3 Txnip Rab11fip5 Tle5 Ndufb8 Idh3g Samm50 Os9 Vps25 Eif4e2 Fh Sorbs2 Kat2b Psmc2 Jam2 Coq10a Prdx2 Pecam1
Slc4a3 Tgm2 Akt1 Fkbp5 Phb2 Uqcrc2 Dnajc15 Psmb7 Sert1 Rnaset2 Hopx Adam15 Rps3a Cdip1 Casq1 Rasl10b Lynx1 Rbis Rxrg Tie1 Git2 Apobec1 Cidea Uqcc2 Anxa2
Kmt2b Prph Gclm Kdelr1 Obscn Tns1 Cops9 Ypel3 Mcrip2 Fem1b Ifngr1 Ramp2 Alpk3 Ppfibp1 Casq2 Higd2a Uqcrh Rpl10a Rnf139 Ccdc12 Ppp4r1 Lgals3 Alas1 Baiap2 Tmem223
Tmed7 Mrps9 Sesn1 S100a1 Dhrs7c Adora3 Slc7a6 Bhlhe41 Mmrn2 Shank3 Col6a3 RGD1561181 Chkb Lmcd1 Ppp1ca Lrg1 Fhl1 Tmem134 Hadhb Timm17a Col5a3 Pnpla2 Smpd1 Jade1 Ppp3r1
Dab2ip Dstn Rps17 Arid2 Tsc22d1 Napg Klf9 Anxa5 Atp6v0e2 Id1 Neurl2 Oxa1l Cox18 Ptp4a3 Dhrs11 Golga7 Rapgef5 Cdv3l1 Atp5mf Park7 Cryab Baat Mpst Rpl39 Bpnt1
Trim63 Ift43 LOC120101643 Ppp2ca Pnrc2 Ndufa5 Bsg Cope Trak2 Cstb Eef2 Myh9 Mcee Rpl12 Cmbl Pdlim4 Gatad2b Mybpc3 Tnni3 Plec Slc4a1ap Tarbp2 Fgf9 Urgcp Pkp2
Psmb3 Fkbp1a Xirp1 Coq7 Urod Ttc1 Cavin3 Popdc2 Fabp4 Timp4 Vamp5 Acadm Acy1 Psmc4 Tmem14c Tmem212 Rhoa Cpt2 Sox18 Itgb1bp2 Atp5po Mrps14 Cops4 Mlip Sulf2
Sgta Gpcpd1 Anp32a Ndufs7 Rock2 Terf2ip Bnip1 RT1-Da Kcnj8 Spink8 Trappc2l Rpl29 Klf15 Rps15 Tob2 Fbxw5 Alox15 Rpl6 Acadvl Sptbn1 Phldb1 Clpp Cpeb4 Smim7 Ivd
Trir Pla2g5 Grpel1 Lamp1 Abhd18 Cfl1 Cox14 Mrpl32 Tmem126a Habp4 Selenow Hacd1 Pdrg1 Psma1 Vps4a Arl6ip5 Ptcd3 Srrm2 Anxa1 Fmc1 Psmd12 Atp5mc2 Lrrfip2 Dnlz Ezr
Pfdn1 Rangrf Glod5 Clic5 Mgp Sharpin Tbce Ola1 Timm13 Gsta2 Cd36 Mrpl14 Gpihbp1 Adprhl1 Psmd3 Bola3 Ppp1r18 Plekha1 Cox6a2 Cav1 Ehd2 Me3 Hdac7 Ngdn Ltbp4
Ivns1abp C1h11orf58 Cavin2 RT1-DMb Eif4a1 Mypn Ndufa10l1 Mrpl16 Rps19 Arrdc2 Septin2 Kgd4 Tnfrsf12a Cox5a Psme1 Psmd2 Smad5 Tpsb2 Adgre5 Psma4 Clk4 Ccng1 Rack1 Ppif Pdp1
Col4a5 Atp5f1d Inha Pdk1 Nlgn2 Ctbs Nme1 Rex1bd Tgoln2 Ppp1cb Tmem256 LOC100125365 Shmt2 Csrp3 C1qc Ndufb11 Use1 Agpat1 Serping1 Usp2 Mrpl18

Down-regulated or lower (279):
Tmem263, Eln, Apln, Secisbp2l, Stard7, LOC100910973, RGD1561117, Lsm14a, Anapc5, Hmgn1, Amfr, Cnot10, Mylk3, Rnpep, Atp5mc1, Dlc1, Pabir1, Cltc, Cacna2d1, Tspan3, Pdia3, Kpna3, Lypla2, Gja1, Myadm,
Dst, Ehd4, Rrad, Nfib, Igfbp5, Pdgfa, Sec31a, Zfp330, Ccnd2, Rnase4, Spop, Arl8b, Chpt1, Ppp3ca, Fam111a, Cpt1b, Slc38a2, Selenof, Hspe1, Cr1l, Psmc5, Kiaa1191, Sdhd, Slc35f5, Pcbp1,
Etfb, Hmga2, Nudt21, Cd1d1, Rpl23, Mims1, Gpx3, Ybx1, Sypl1, Bola1, Wls, Cxxc5, Snw1, Sparc, Dnpep, Gstp1, Pole4, Hmgn3, Cpne3, Rrp7a, Atp5mc3, Hdip1, Gask1b, Tpm2, Cox8b,
Bud31, Sarnp, Arl2bp, Bag2, Pln, Cs, Dsp, Zfand6, Hbs1l, Sln, Mtx2, Egln3, Araf, Txn1, Canx, Gpc1, Atp6v1a, Bzw2, Rbpms2, Sdcbp, Qki, Ctbp1, Cycs, Tnfsf12, Gars1,
Dnajb9, Dram2, Tprg1l, Dyrk2, Fyttd1, Rhot1, Cdc42, Timm10, Cox7a2l, Ckm, Atp5f1a, St3gal6, Aldh6a1, Rps8, Lman1, Dkk3, Itga7, Pgap6, Serpinh1, Hadh, Tmod3, Ybx3, Ndufs6, Pnrc1, Clta,
Acaa2, Prkar1a, Rab11b, Pkdcc, Rps11, Hrc, Atad1, Ugp2, Ptpn11, Son, Lix1l, Chordc1, Pacsin2, Acat1, Slc25a4, Vim, Clu, Pgam1, Cnn3, Ccdc167, Atp5f1c, Lum, Cpd, Ptgfrn, Raly,
Btg2, Hspb6, Nexn, Pts, Dusp3, Ibsp, Ankrd13c, LOC685548, Copz2, Ran, Kank1, Krcc1, Dynll1, S100a16, Ndufb5, Dcn, Fhl2, Hipk1, Ddit4l, Hibadh, Mavs, Vdac3, Apoe, Bgn, Rps6,
Thada, Mrpl41, Tpm1, Mrfap1, Trim5, Mpc1, Rere, Shb, Atp5pb, Tubb4b, Sdhb, Vegfb, Ccl6, Akap17a, Dusp7, Ndufs2, Ywhah, Ccni, Pacc1, Cep85, G0s2, Ndufaf8, Lmod2, Tsc22d4, Acadl,
Pdk2, Mdh2, Coa5, Churc1, Map2k5, Pde4dip, Psenen, Phlda1, Vtn, Tppp3, Ccn2, Mrpl17, Efr3a, Psma6, Ccl2, Pecr, Pkig, Atp6ap2, Emc10, Nudt4, Clpx, Fos, Pgm5, Ubqln1, Mfn2,
Ccdc80, Tcf4, Gfpt2, Ube2g2, Lypla1, Zfp638, Ddx6, Fam162a, Lrrc4b, Ppp2cb, Zeb1, Rpl10, Aifm1, Ndufa3, Mrps35, Trap1, Trim72, Rab6a, Perp, Wdr83os, LOC690109, Ldhb, Fblim1, Ube2g1, Eef1g,
Napa, Btbd1, Hspb3, Retsat, Bmal1, Otud4, Acta2, Zc3h15-ps3, Hspa5, Macrod1, Asic3, Ldha, LOC120102456, Cd63, Wdr1, Nme2, Ube2b, Mef2a, Myl3, Kansl2, Pgk1, Nptn, Vdac2, Tmem11, Actr10,
Tpm4, Spag9, Cul3, Cisd1

Gene list: Gabapentin-100 mg/kg in Water-Rat-Heart-5d
